Organism: Homo sapiens
Source: Harmonizome dataset LINCS L1000 CMAP CRISPR Knockout Consensus Signatures
Set type: gene perturbation
Association: gene-gene associations by differential expression of gene A following perturbation of gene B
Measurement: gene expression by L1000 assay

Increased expression (250):
LSM5, BAG3, CHI3L1, MTUS1, PPL, C2CD5, DNAJA3, CASP10, SPINK2, HK2, CD55, DDX42, LMO3, ITGAM, TRIB3, IRS2, TENT5A, COL15A1, ZNF217, SELL, CCP110, GPNMB, NMU, DEPP1, DOCK9,
GALNT6, TGM2, UCP2, PLXND1, GABRE, LCP1, USP32P2, CD163, ACSL1, INHBB, CD53, SNAP25, HSPG2, ZW10, IL1R2, ABCC1, HTATIP2, GIMAP6, SSX1, AFF1, AIM2, STMN2, VDAC1, CEACAM6, LEF1,
NUP50, LRP8, ACTB, TCN1, NIBAN1, RREB1, CHGB, BASP1, CTSH, MYOF, GCNT3, EEF1A2, CXCL10, CD93, GRAMD4, MAN2A1, APOD, ARID4B, CHPT1, S100A10, MAOA, C3, DMD, HOXC6, SOCS1,
KCNN4, STAT6, PLS3, SOAT1, S100A8, GALNT7, PRRC2C, PLEKHM1, SLC12A8, GIMAP4, MET, LAMB3, CELF1, IKBKE, CCL19, HSPB8, VWF, PGRMC2, NOD1, ELOVL5, NAV2, CDA, SLC7A7, ABCC3, ARMCX3,
TPD52L1, SLC75A1, MAGEA4, CLEC2B, ANXA4, PLXNC1, LYZ, TOB2, CAPG, ARFGEF2, SLC2A5, ODAM, TFAP2C, HPRT1, DTX4, NCK1, ZFP36L2, LGALS13, GALNT12, DDR2, DMXL2, SLC29A1, CHIT1, LY75, STAM,
IGSF1, ATG14, ZC3HAV1, BEX3, RPS17, FKBP4, IGF2R, VSNL1, TENT4A, SLC7A11, VPS35L, RBPMS, CD3D, DPYD, ZDHHC7, ABHD4, IFI30, MMP2, MKNK1, GAS7, SAMSN1, FAM13A, TMBIM1, RUFY3, FOXO1,
F13A1, LY96, CNOT2, SLC1A3, TG, DUOX2, DSC2, NEFM, ITGB2, GPA33, SLAMF8, DROSHA, ATP9A, HOXB7, ZMYND8, NCF2, PIEZO1, TPR, MACF1, SUN1, PCLAF, TACC1, MSL2, MALL, MGLL,
WNK1, SV2B, RANBP2, DCSTAMP, DRAM1, CREG1, NUPR1, SECISBP2L, ALDH1A1, PIGG, OXA1L, FBXW7, CD14, CREBBP, RTN4, PTP4A3, FAM222B, ITGA7, EFNA5, ACKR1, CCNI, NKX2-1, RTF1, KPNB1, TTLL12,
MLXIP, PLCB4, SLC25A13, SLC7A5, DSG2, IL18, SFTPB, ZC3H11A, TTI1, IDH1, ITPR3, CTSG, IGF2BP3, PFDN4, SVIL, S100A9, HEATR1, CTSA, SLC7A1, CLCN7, TMC5, TPP1, ZNF281, SPRY1, ADGRF5,
CES3, CDH17, ZFYVE26, MCTP1, CYBB, ALOX5AP, MGRN1, C1QA, MAPK6, ZNF512B, SHOX2, NLRP2, SLC7A8, ATP8A1, C1QB, RUNX1, SEZ6L2, TIMM9, TM9SF3, UBB, SC5D, MAFG, GOLGA8A, LGALS3BP, FXYD5

Decreased expression (250):
ID4, LRRC17, BAMBI, GPM6B, PTN, CCN2, MNAT1, ADD3, CD9, PCK1, IFI27, TUBB2A, KCNE4, PLAT, BCHE, EMX2, KRT19, RCAN1, SLC1A1, NEBL, COPS7A, SOSTDC1, ITM2C, S100P, CXCL12,
PIN1, AKAP12, CDK14, GATM, ALB, BBOX1, VCAM1, SCGB2A1, MLF1, ANXA6, BPHL, PUF60, SLC44A4, SPARC, KRT5, AUTS2, CYB5A, FST, ALDOB, AQP3, KRT23, EIF5A, TMEM47, FKBP11, INHBA,
ECI2, SGCE, FAM107A, POLR2D, TMT1A, AGT, FOXG1, SRPX, ZSCAN18, SMAD3, NEDD9, DIPK1A, SPON1, FMO1, SCNN1A, GPX1, PPP1R3C, SERPINA5, CNN3, STEAP1, PAH, ALDH8A1, DNAJC12, ARID4A, DDX10,
SLC14A1, STK10, SERPINB6, LDB2, LYPD1, FOXC1, DNAJB9, ARL3, LPAR1, ODC1, TSPAN1, AZGP1, DACH1, THY1, CLU, RAB4A, ADAMTS1, PDZK1, F3, MXRA7, GMDS, ALDH5A1, ADIRF, ACAT1, DCXR,
SEMA5A, ABCB1, ENPEP, ID1, TCF21, IFITM2, DMTF1, MMP10, IFITM3, IFT27, FABP1, TMEM50B, DLK1, RPP40, ID3, GZMB, FLRT3, ALDH4A1, TMEM100, SERPINE2, FSTL1, SELENOP, TSPAN12, CLDN10, KCNJ15,
NDN, PSMB9, NCAM1, CCND2, GGH, ASRGL1, HIP1, CXCL1, FXYD3, CSRP2, SNAI2, SELENOT, SEL1L3, PLLP, BAX, NREP, FERMT2, IDI1, TPM2, KLRC3, TGFBR2, HIGD1A, TARDBP, CRIP1, TUBA1A,
BIRC2, FKBP1B, G3BP1, KLRK1, GNL3, HAT1, CST7, AGTR1, IL1A, PPBP, PAK1IP1, PRKD1, DOK5, UGT2B28, CD59, SPART, NQO2, NPRL2, SSR1, SLC4A4, ZNF226, B9D1, KL, TCL1A, H1-10,
G6PC1, PITX3, GPX7, TOX3, PDGFRA, ALPL, GSTA1, PLPPR1, CXCL6, TBX2, TKTL1, APOM, POLR2L, HAS2, MAGED2, CDKN1A, MME, COL6A2, GNLY, RNF167, PSMB8, SLC12A1, GUK1, RARRES2, RPS4Y1,
RBM34, ISG20, POP5, TNFAIP6, DAXX, DYNLT1, SCGB1D2, NKG7, CRYL1, FAM171A1, EYA2, LINC00623, RER1, CCNA2, CXCL3, BPGM, LSM2, PLG, SATB2, CTSK, TP53TG1, NR2F1, HNRNPL, NME5, PCSK1N,
YPEL5, SLCO4C1, YPEL1, IRF7, NIT2, ZNF22, MUC16, GSTA4, AKIRIN1, ENPP4, IL17RB, PRUNE2, CDH6, GBA3, CYP4A11, FBLN5, TRAF4, UBE2L6, CGGBP1, MAL, PTPRD, XPNPEP1, SIRT5, PIPOX, IGFBP4

Set: FLCN
folliculin. This gene is located within the Smith-Magenis syndrome region on chromosome 17. Mutations in this gene are associated with Birt-Hogg-Dube syndrome, which is characterized by fibrofolliculomas, renal tumors, lung cysts, and pneumothorax. Alternative splicing of this gene results in two transcript variants encoding different isoforms. [provided by RefSeq, Jul 2008] (NCBI Entrez Gene Database, 201163)
Link: https://ncbi.nlm.nih.gov/gene/201163
